Droplet Based Type-1 Diabetes GSE111752 1
Mus musculus, Enrichr library RNAseq Automatic GEO Signatures Mouse

Study: GSE111752
Set type: genes differentially expressed between conditions of a GEO RNA-seq study

Up-regulated or higher (250):
Tspan13, Primpol, Ebp, Cryab, Zfp748, Yeats4, Slc39a1, Mgat5, Tnfsf10, Tsc22d2, Zfat, Zfp112, Ifitm3, Gadd45b, Syap1, Tg, Hsd17b14, Lpar6, Src, Baiap2l1, Rps6kc1, Ssbp2, Tmem26, Slc16a4, Klk1b22,
Jdp2, Far2, Cyp2j7-ps2, Nkiras2, Ccdc82, Gm11434, Bltp3a, Ccdc158, Mylip, Ikzf5, Gabpb1, Il7r, Spc25, Smim3, Lsm2, Kif9, Tmem17, Cbx2, Rps27a-ps2, Maml3, Hpdl, Thg1l, Tex30, Serpina3g, Atf5,
Vars1, Hspb6, Nedd9, Ppil6, Rpl3l, Setdb1, Mcu, Tbc1d9, Guca1b, Cep152, Satb2, Dnajb14, Ccdc166, Gm5108, 4933411K16Rik, Rtf1, Olfml1, Ppargc1b, Gm6493, Dus2, Cav2, Hnrnpd, Mpzl1, Gpr75, 9430038I01Rik,
Txlnb, Ces2e, GM10721, Ugt2b37, Pi4ka, Surf2, Ifit3, Fbxo5, Dync2i1, Optn, Ms4a7, Igfbp1, Pwwp3b, Septin6, Gm14494, Unc13b, Atg7, Tbpl1, Snrpf, Lix1, Flna, Rassf9, Prrc1, Ubap2, Dnmt3b,
Syne2, Phf11b, Tmem184b, Senp8, Fsd1l, Poglut3, Maged2, Clvs2, Cd52, Btnl12, Vstm5, Depp1, Gp2, Gm29803, Ankrd9, Hoxa3, Syde2, Sofu1, Ms4a4b, Zfp2, Dcaf17, Hoxd10, Zfp449, Ptges3-ps, Zfp61,
Gimap3, Hmx2, Gtpbp10, GM42742, Gspt1, Cit, Anxa4, Erp44, Itga1, Eno3, Prdm4, Napsa, Gm10647, Zbed3, Gm9670, Fancf, Ms4a6c, Cyp2a4, Map10, Rab27b, Adamts5, Sdhaf3, Dpy30, Flcn, Lrp3,
Map3k15, Slc23a3, Hs3st6, GM42641, Zmat5, 1700028J19Rik, Zfp738, Myo5a, Defb29, Asb8, Zbtb5, Top1mt, Kcnq1, Inpp5b, Evpl, Ptp4a1, Rlim, Col7a1, Ppil4, Hspb1, Ehmt1, Sars2, Lmo7, Mbl1, Atg4d,
Dnajc6, Hltf, Cep41, Zfp788, Amfr, Zfp850, Wfdc2, Smarcd1, Thada, Prkca, Zfp608, Pih1d2, Dcun1d4, Dsc2, Zfp968, Rmp64, Cwc27, Lmbr1, Ccdc24, Kcnj8, Hoxc10, Gpam, Dlg3, Slc60a2b, Cpm,
Aptx, Khdrbs3, Phf6, Ino80d, Trbc2, Gm5717, Gm10039, Vegfa, Trim12a, Meis2, Pwp1, Kbtbd2, Ttpal, Mettl15, Tmem108, Tmem213, Wnk3, Cars1, Zfp513, Pgbd1, Cdhr2, Actn1, Tmem207, Gm6565, Dsn1,
Utp14b, Zcchc4, Cars2, Gprin3, Tmed2b, Mgat4a, Phxr4, Alcam, Gm9762, Rab32, Galnt7, Etv5, Zg16, Ankrd65, Card14, Rrm2, Mief2, Gbf1, Slfn8, Pelo, Tex2, Kiss1r, Tle3, Cebpd, Gpatch2

Down-regulated or lower (250):
Gm10638, Nudt5, Actr1a, Mrps2, Sgms2, Gm45062, Ca9, Stk32b, Slc6a20a, Sh3bp4, Asb13, Acat3, Sqstm1, Zmym5, Rilpl2, Abcd3, Dph2, Txn2, Pla2g7, Mthfd2, Amd1, 3110040N11Rik, AI597479, Prep, Bltp2,
Slc39a9, Gcat, Dnajb1, Bid, Nek4, Gpd2, Dgkq, Ninj1, Axin1, Gemin7, Stim1, Adora2b, Ubap1, Gm21769, Lrat, Cox6a2, C1qtnf12, BC005561, Ntaq1, Gtf2ird2, Nup43, Fhod3, Cdc25a, Elovl6, Sco2,
Tmem220, Stmn1, Baat, Ctnnb1, Cldnd1, Sumo1, Thyn1, Hmgcs2, Ufsp2, Syt3, Scaf8, Exosc1, Smpdl3a, Map4k5, Slc25a32, Gjb6, Pygo2, Tmem183a, Asb3, Nbl1, Steap1, Adipor2, Gm28557, Vma22, Foxred1,
A730049H05Rik, Rragc, Ercc6l, Zscan21, Tax1bp3, Tmem41a, Trim39, Lilrb4b, Anxa3, Zfp395, Timd2, Ahsa1, Tmem14a, Rbm43, Memo1, Dnaaf8, Zfp661, Gsto2, Exosc8, Gm20604, Rhobtb3, Spin1, Hdhd3, Slc40a1, Tjap1,
Fbxo25, Slc51a, Plekhg1, Rpap1, Cyp2d22, Akip1, Vopp1, Zfp995, Rps4x, Mccc1, Pdhx, Phospho2, Klhdc4, Mettl27, Tle1, Nup62, Saxo6, Pagr1a, Wrnip1, Slc48a1, Plcd4, Zfp128, BC022687, Gna13, Slc60a2c,
Coil, Pgcka1, Wdr26, Mtmr9, Nit2, Bex1, Msantd4, 0610030E20Rik, Rbks, Eng, Ccdc17, Pwwp2a, Chsy1, Acaa2, Plekhb1, Gm5141, Rab17, Ldha, Ipmk, Stk32a, Tmem216, Esrrb, Cpsf7, E2f2, Vma12,
Gsta3, Plet1, Setd3, Hnrnpf, Nsun2, Mettl25, Sertad1, Ssr3, Adat2, Marveld2, Blvrb, Errfi1, Nsun5, Usp11, Sap30l, Depdc7, Egflam, Tab3, Pmpcb, Zfp963, Arhgef9, Ankrd46, Sv2a, Gm3650, Mylk3,
Man1a, Hps1, Acad11, Ctsh, Sfxn1, Rflnb, Ap5m1, Dnah12, AC139131.1, Eva1a, Rps7-ps3, Pdzrn4, Fbxo40, Cables1, Senp3, Sp3, Slc29a1, Dnpep, Dcaf10, Gyg1, Uap1l1, Fmnl2, Zfp319, Pum1, Cyp2j9,
Nek9, H2-M3, Rarg, Trappc12, Klhl26, Haus2, Aar2, Tmem106b, Mrps23, Fam151a, Ctps2, Pcnx1, Lyz2, Med22, Abhd14a, Atp5f1a, Rbm15, Sar1a, Ckap4, Zfp938, Ccdc61, Fundc1, Ercc1, Brd8dc, Irgm1,
Slc1a5, Polr3gl, Aqp11, Akirin1, Gm904, Eif2b2, Gpatch4, Tk2, Lbhd1, Zfp993, Prpsap2, Frey1, Slc6a19, Scml2, Zfp518b, Pip4p1, Bub3, Mapda, Tmem177, Htra4, Get4, Slc35f1, Ndst2, Ndrg1, Pcgf5
